Organism: Homo sapiens
Source: CM4AI KOLF21J CRISPRi Gene Perturbation Atlas, Harmonizome

Up-regulated genes (256):
KY, SUFU, SLC36A3, KLHL6, GAS2, TMEM255A, MYO16, NECTIN3, SIGLEC5, BEND7, HPN, WFDC9, CLEC6A, STKLD1, TBCCD1, SLC23A1, WNT4, IZUMO1, CCDC187, PHF2, CLEC4E, PPP3CA, LRFN3, FAM153A, LTF,
FOXI1, LRRC3C, CNTN6, CCDC170, ODAD4, NBPF8, TMPRSS2, FAM110A, COL17A1, KLB, NCK2, TRIM29, PAPOLB, PTX3, DNAI2, ZNF471, CPZ, PCDHGA4, STXBP1, ICAM4, OVOL3, RAB44, TAS2R1, HS3ST4, MAGEA12,
VPS4B, GNG8, RFPL2, NACA2, MVD, HUS1B, OR14J1, BPIFB2, GPR149, KLRF1, FOSB, HEY1, ALG10B, LHX6, IRF3, ADAM12, SPINK6, SPINT3, TPH1, ADRA1B, MOK, LOC122539214, FBXL19, ZNF365, RNF17,
IKZF3, BCL2L15, DBH, RASSF8, GAL3ST1, ZC3H11C, GALNT9, REL, ACKR3, NIM1K, GAB4, NHERF4, CNTN3, DEFB131B, CYP2E1, ARL13A, LRP5, ADRB3, LCN12, VRK3, STMN2, MYZAP, CA1, HRH1, CDC27,
IER5L, FGF20, KIAA1671, TBC1D3L, RP1, HCRTR1, PCDHA7, EGR2, MYLK3, MOBP, ANXA1, GCM1, ACER1, MYH2, LST1, GRIN2C, RUFY4, TRIL, LZTS1, B4GALNT1, C20orf144, MFAP5, GNB1L, CFAP300, CIMAP1B,
GPR35, CLEC4G, SERPINB8, FOXC1, ANGPTL7, TICAM1, LRRC61, KCNS1, H3C10, ZNF804A, KNG1, FBXO6, DGKD, SLFN12L, STAM, CTXN2, CYP2A13, TXNL4A, EFCAB3, PKP4, CD28, ANXA3, AWAT1, LGMN, GP1BB,
ASMT, CCN3, SCNN1B, SLC22A24, PCDHGB3, FAM3D, PNMA8B, U2AF1L4, PNKD, NANS, ULK4, ITGB3, DIO3, CMPK2, TUBB1, EFS, ITPKC, GOLGA8T, SLC3A2, BIN2, COL19A1, GHSR, KLK5, HAMP, ROBO4,
ARHGAP40, SLC6A18, LYZL1, CLEC14A, SPATA31H1, ZNF600, TEX2, C17orf113, PRORP, ZFP57, RSPH10B, CHRNA10, CDC123, TMPRSS11A, PPIB, NR5A1, TWNK, RAG1, LRRC55, PNLDC1, SMIM43, SLC49A3, BMP2K, ORM2, PTPRC,
CBLIF, TAL2, PDE6D, HNRNPDL, SPAG6, TM2D3, CRYGB, PGM3, TERF2IP, DMRT1, PNMA6F, ZNF143, OLAH, FHL2, IZUMO3, S1PR5, PCDHB13, SLC22A14, CDH22, ITPA, MAP1LC3C, H3C3, CCDC102A, GLRB, MYO7A,
GNPNAT1, ICAM2, OLFML1, OR52A1, INHBB, AQP7, SESN2, SLC22A16, WDR70, PCDH12, SLC25A47, GDPD4, ALPG, MMP14, ST3GAL2, WNK4, USP50, SERPIND1, F2, TTC9B, FOLR2, RAB23, COL4A2, MS4A6E, NFE2,
STX1A, EPG5, VAC14, BICDL2, KCNN4, PPBP

Silenced gene: NTS
